Gene set: Methotrexate_HS-578T
Species: Homo sapiens
Database: Harmonizome dataset Tahoe Therapeutics Tahoe 100M Perturbation Atlas
Description: Methotrexate perturbation in HS-578T cell line (Tahoe Therapeutics)
Set type: drug perturbation
Association: gene-drug perturbation associations by differential expression of gene following drug perturbation
Measurement: gene expression by RNA-seq

Increased expression (100):
- FN1 (fibronectin 1)
- SERPINE1 (serpin family E member 1)
- LOXL2 (lysyl oxidase like 2)
- MYH9 (myosin heavy chain 9)
- ATP13A3 (ATPase 13A3)
- TRIO (trio Rho guanine nucleotide exchange factor)
- COL6A3 (collagen type VI alpha 3 chain)
- SMAD3 (SMAD family member 3)
- STC1 (stanniocalcin 1)
- HSP90AB1 (heat shock protein 90 alpha family class B member 1)
- RERE (arginine-glutamic acid dipeptide repeats)
- APP (amyloid beta precursor protein)
- ICAM1 (intercellular adhesion molecule 1)
- SPAG9 (sperm associated antigen 9)
- EEF2 (eukaryotic translation elongation factor 2)
- LDHA (lactate dehydrogenase A)
- CALR (calreticulin)
- PCBP2 (poly(rC) binding protein 2)
- ITGA2 (integrin subunit alpha 2)
- NDRG1 (N-myc downstream regulated 1)
- CAMTA1 (calmodulin binding transcription activator 1)
- TFPI (tissue factor pathway inhibitor)
- RAD21 (RAD21 cohesin complex component)
- COL1A2 (collagen type I alpha 2 chain)
- DLG1 (discs large MAGUK scaffold protein 1)
- SCD (stearoyl-CoA desaturase)
- ITGB1 (integrin subunit beta 1)
- ENO1 (enolase 1)
- UBR5 (ubiquitin protein ligase E3 component n-recognin 5)
- KLF7 (KLF transcription factor 7)
- ELL2 (elongation factor for RNA polymerase II 2)
- ARRDC3 (arrestin domain containing 3)
- RICTOR (RPTOR independent companion of MTOR complex 2)
- NPM1 (nucleophosmin 1)
- CTNNA1 (catenin alpha 1)
- PTK2 (protein tyrosine kinase 2)
- PJA2 (praja ring finger ubiquitin ligase 2)
- COL3A1 (collagen type III alpha 1 chain)
- MAP4K4 (mitogen-activated protein kinase kinase kinase kinase 4)
- UBA6 (ubiquitin like modifier activating enzyme 6)
- PLEC (plectin)
- PABPC1 (poly(A) binding protein cytoplasmic 1)
- PKM (pyruvate kinase M1/2)
- FMNL2 (formin like 2)
- SETD5 (SET domain containing 5)
- ANXA2 (annexin A2)
- FAT1 (FAT atypical cadherin 1)
- ERRFI1 (ERBB receptor feedback inhibitor 1)
- UBC (ubiquitin C)
- RLF (RLF zinc finger)
- SQLE (squalene epoxidase)
- YWHAZ (tyrosine 3-monooxygenase/tryptophan 5-monooxygenase activation protein zeta)
- TNIP1 (TNFAIP3 interacting protein 1)
- NAV2 (neuron navigator 2)
- ADM (adrenomedullin)
- ITGA5 (integrin subunit alpha 5)
- RPL3 (ribosomal protein L3)
- P4HA1 (prolyl 4-hydroxylase subunit alpha 1)
- TPX2 (TPX2 microtubule nucleation factor)
- SPTBN1 (spectrin beta, non-erythrocytic 1)
- SHB (SH2 domain containing adaptor protein B)
- CKAP5 (cytoskeleton associated protein 5)
- MSN (moesin)
- GOLGA4 (golgin A4)
- CSDE1 (cold shock domain containing E1)
- AKT3 (AKT serine/threonine kinase 3)
- YWHAQ (tyrosine 3-monooxygenase/tryptophan 5-monooxygenase activation protein theta)
- SIPA1L3 (signal induced proliferation associated 1 like 3)
- TOP2A (DNA topoisomerase II alpha)
- PPP2R2A (protein phosphatase 2 regulatory subunit Balpha)
- MTSS1 (MTSS I-BAR domain containing 1)
- POSTN (periostin)
- DOCK5 (dedicator of cytokinesis 5)
- CALU (calumenin)
- WWTR1 (WW domain containing transcription regulator 1)
- PFKP (phosphofructokinase, platelet)
- CENPF (centromere protein F)
- ANKRD11 (ankyrin repeat domain 11)
- TRAM2 (translocation associated membrane protein 2)
- CALM2 (calmodulin 2)
- COL4A1 (collagen type IV alpha 1 chain)
- ZNF292 (zinc finger protein 292)
- ANKH (ANKH inorganic pyrophosphate transport regulator)
- XPO1 (exportin 1)
- CANX (calnexin)
- ECT2 (epithelial cell transforming 2)
- BHLHE40 (basic helix-loop-helix family member e40)
- MCL1 (MCL1 apoptosis regulator, BCL2 family member)
- RASA2 (RAS p21 protein activator 2)
- HNRNPA1 (heterogeneous nuclear ribonucleoprotein A1)
- ELF2 (E74 like ETS transcription factor 2)
- SLC5A3 (solute carrier family 5 member 3)
- TM4SF1 (transmembrane 4 L six family member 1)
- ESYT2 (extended synaptotagmin 2)
- RPS18 (ribosomal protein S18)
- LAMC1 (laminin subunit gamma 1)
- ADAM17 (ADAM metallopeptidase domain 17)
- BZW1 (basic leucine zipper and W2 domains 1)
- KDM3A (lysine demethylase 3A)
- PGK1 (phosphoglycerate kinase 1)

Decreased expression (100):
IGFBP3, CDH13, COL1A1, NKAIN3, CALD1, ZBTB20, HSPA5, DPYD, TIMP3, CXCL8, TMSB10, PSD3, TGFBI, GBE1, RBMS3, ACTG1, VCL, TRPS1, SLC38A2, RPL35A, NALF1, GLIS3, GAPDH, EGFR, ZFPM2,
IL6ST, IER3, ABI3BP, OSMR, GOLGB1, FTH1, PDE3A, TMEM158, SPOCK1, FBN1, CNTN5, MAGI2, EGR1, DCBLD2, ATXN1, IARS1, NEK10, CADM1, ZSWIM6, EPHB1, SEMA5A, SUPT3H, ADAMTS6, SORBS2, CLMP,
PDIA3, NAV1, ITPR1, PDLIM5, DGKI, SERPINE2, RPL34, TPT1, IL6, AFF3, PDE4D, FTL, ANKRD28, RPS6, P4HB, IMMP2L, UBE2E2, ATM, SLC24A3, PFKFB4, RPS8, RSU1, FOXP1, RPL23, S100A9,
PLOD2, BRIP1, MBNL1, MTDH, EXOC4, ZNF644, ADAM12, ZC3HAV1, RRBP1, PRKCA, MAML2, KCTD16, HDAC9, SEC22A, MYCBP2, RAB2A, TENM3, CUX1, COL6A1, LRRFIP1, FER, TTC28, PLCB1, NCKAP5, ALCAM
